Organism: Rattus norvegicus
Source: Enrichr library DrugMatrix
Set type: genes differentially expressed in rat or human cells and tissues after a compound
Resource: https://ntp.niehs.nih.gov/drugmatrix/

Up-regulated or higher (342):
Abca2, Abcb10, Abcb6, Acaa2, Acly, Acp2, Acsl3, Acsl4, Acsm2, Adi1, Adora3, Ahcy, Ak3, Akr1a1, Akr7a3, Alad, Anapc5, Ankrd13c, Anp32a, Anpep, Anxa1, Ap2m1, Apcs, Arf4, Arl2bp,
Arl6, Arl8b, Atg12, Atp1b1, Atp5mc1, Atp5mf, Atp5pb, Atp5po, Atp6v1f, Bag3, Bckdhb, Bdh2, Bex3, Bkgd, Bles03, Bpnt1, Brox, C1qb, C1qbp, C1qc, C5h1orf210, C7h8orf82, Calm2, Calm3, Camk1,
Cbs, Cd63, Cdh1, Cdv3l1, Cela1, Ces1c, Cfap20, Chchd3, Churc1, Cib1, Clk4, Clns1a, Cltc, Cmpk1, Cndp1, Cnn3, Cnot10, Cog2, Col4a5, Comt, Cops4, Cpa3, Cpeb4, Crem, Crym,
Cryz, Csrp1, Ctsl, Cubn, Cxcl11, Cycs, Cyp4a8, Dab2ip, Dao, Dcn, Dcxr, Ddc, Decr1, Dnajc15, Dph3, Dpp4, Dpp7, Dram2, Dus1l, Dusp3, Dusp7, Dync1i2, Dync1li2, Dynll2, Eci3,
Eef2, Eif2s1, Eif3h, Eif4a1, Eif4g2, Eif5, Emc3, Enpep, Ephx2, Etf1, Ethe1, Etnk1, Ezr, Fads1, Fbxw5, Fgf9, Fhl1, Fkbp5, Folr1, Galnt11, Gamt, Gchfr, Gda, Gdi2, Glb1,
Glmp, Glod5, Glyatl2, Gpx3, Grpel1, Gsta2, Gsta3, Gstp1, Gstt1, Haao, Hadh, Hadhb, Herpud1, Hexa, Hmga2, Hmgn1, Hnrnpk, Hnrnpm, Hopx, Hprt1, Hrg, Hsbp1, Hspe1, Hypk, Idh3g,
Ifngr1, Igfbp3, Inhbe, Ivns1abp, Jmjd1c, Kdelr1, Khdc4, Khk, Klc1, Klk1b3, Pnp, Krt7, Lama1, Lamp1, Lamtor2, Ldhal1, Ldhb, Lhpp, LOC120101643, LOC690109, Lrp2, Lrpap1, Macroh2a1, Man2c1, Marchf6,
Mccc1, Mdh2, Mfn2, Mpst, Mrpl11, Mrpl15, Mrps23, Mxd4, Myh9, Napg, Nat8f3, Ndel1, Ndfip1, Ndufa10l1, Ndufa5, Ndufb8, Nedd4l, Nek9, Nfe2l2, Nherf1, Nipsnap1, Nlgn2, Nme1, Nme2, Nnt,
Npm1, Nr1h4, Nrep, Nt5e, Odc1, Osbpl9, P4hb, Pah, Park7, Pcca, Pccb, Pdcd2, Pdzk1ip1, Perp, Pgk1, Phb2, Pitpnb, Plac8, Plcg1, Plpbp, Plrg1, Pmpca, Pnpla2, Pnrc2, Pon2,
Popdc2, Ppfibp1, Ppp2ca, Ppp2r1b, Ppp3r1, Prdx1, Prdx2, Prelid1, Prss8, Psat1, Psma5, Psma6, Psmc1, Psmc2, Psph, Ptcd3, Pttg1ip, Rab11fip5, Rab24, Rack1, Rapgef5, Rbm39, Rbp1, Rdh16, Rela,
Rfk, RGD1561181, RGD1563521, RGD1564906, Rho, Rhoc, Rnasek, Rnaset2, Rnf128, Rnf19a, Rnf7, Rpl10, Rpl10a, Rpl32, Rps11, Rps15, Rps19, Rps20, Rps6, Rps8, Rpsa, Sctr, Sdf4, Sec11a, Selenop,
Slc22a1, Slc25a3, Slc25a33, Slc25a4, Slc37a4, Slc38a2, Slc39a8, Slc3a1, Slc6a18, Slc7a7, Smad4, Smim7, Sod1, Sod2, Spp2, Sptbn1, Ssr2, Stard7, Stmn1, Stradb, Stt3b, Sub1, Sult1a1, Taf11, Tagln2,
Tbce, Tcp1, Tff3, Tfrc, Tgoln2, Timm13, Timm23, Tmed10, Tmed2, Tmed9, Tmem252, Tmlhe, Tnfrsf12a, Tns1, Tprg1l, Tpt1, Trak1, Trappc6a, Tsc22d3, Tsen34, Tsku, Tspan3, Tst, Txn1, Uap1l1,
Ube2b, Ugdh, Ugp2, UGT1A6, Uhrf2, Uqcrc2, Uqcrh, Urod, Use1, Usp14, Uty, Vdac3, Vmp1, Vps29, Washc3, Ywhah, Zwint

Down-regulated or lower (258):
Aadat, Acadvl, Acat1, Acy1, Acyp1, Adam15, Add3, Adipor2, Auh, Akr1b1, Alcam, Aldh6a1, Amfr, Anapc11, Araf, Armc10, Atp5f1a, Atp5f1d, Atp5mc3, Atp6v0b, Atp6v1a, Atp6v1c1, Bach1, Bckdk, Btg2,
C13h1orf116, Ca2, Calb1, Camk2n1, Capn1, Ccl2, Cd74, Cdc42, Cdc50a, Cdkn1c, Cdkn2c, Chd1l, Chst10, Cisd1, Cisd3, Clcn1, Clcnka, Clic2, Cltrn, Cnpy3, Coa5, Comtd1, Coq5, Cotl1, Cox14,
Cpne3, Cryab, Csde1, Cstb, Cth, Cxxc5, Cyp2e1, Ddx6, Degs1, Dennd5a, Dhrs11, Diaph1, Dnpep, Dpys, Dstn, Eef1b2, Eif3a, Eif3g, Emc2, Espn, Etfb, Fam120a, Fam91a1, Fbp1, Fh,
Flna, Fst, Fth1, Fuom, G0s2, G6pc1, Galnt2, Gatm, Gk, Glyr1, Gpha2, Grhpr, Gstt3, Guk1, Gyg1, H1f0, Hand1, Hbs1l, Hibadh, Hk1, Hspa5, Ibsp, Id2, Id3, Igfbp5,
Isyna1, Itm2c, Jak3, Jun, Kank1, Kcna2, Kctd6, Kgd4, Kmt2b, Lactb2, Lamtor4, Ldha, LOC103690178, Luc7l2, Maf, Mag, Mal2, Manba, Mbd3, Mcee, Med17, Mgat3, Micos10, Minpp1, Mogs,
Mpp1, Mrpl17, Mrpl30, Mrps5, Msrb1, Mtarc2, Nap1l4, Ndrg1, Ndufa3, Ndufb11, Ndufb5, Ndufb7, Nisch, Nit1, Nob1, Nop53, Npc2, Nr2f2, Nudt4, Oplah, Osgin1, Pabir1, Palm2akap2, Papola, Pbld1,
Pck1, Pdcd7, Pdgfa, Pdia3, Pgam1, Pgap6, Phldb1, Pkig, Plau, Plin3, Plpp3, Pmvk, Pole4, Ppp1r13b, Prkg2, Prlr, Prpf6, Prph, Psmb3, Psmd4, Ptgds, Pth2r, PTHR1, Ptprj, Pts,
Pxmp4, Pyroxd2, Qki, Rab11b, Rab29, Ran, Retsat, RGD1561117, Rhot1, Rnf130, Rnh1, Rpl23, Rpl6, Rps10, Rps17, Rps3a, RT1-Da, S100a1, S100a16, S100a4, Samm50, Scamp2, Scnm1, Scoc, Sdhb,
Sephs1, Septin4, Serp1, Sert1, Sgta, Shprh, Slc17a5, Slc22a12, Slc22a18, Slc31a2, Slc34a2, Slc45a3, Slc4a4, Slc6a8, Smad5, Smpdl3a, Snx5, Son, Sostdc1, Srsf5, Stau1, Stmp1, Sult1c2a, Dst, Sumo3,
Swi5, Tacr1, Taldo1, Tbca, Thnsl2, Tmem126a, Tmem14c, Tmem176a, Tmem183a, Tmem204, Tmem205, Tmem256, Tmpo, Top1, Tor1a, Tor1aip1, Trim41, Txnip, Ube2z, Ubr7, Ufsp2, Umod, Unc5a, Upb1, Vamp5,
Vdac2, Wdfy1, Wdr83os, Wfdc2, Wsb2, Ybx1, Zfp36l1, Zranb2

Gene set: Cephalexin-2500 mg/kg in CMC-Rat-Kidney-5d
